fluphenazine-7234
Homo sapiens, Harmonizome dataset CMAP Signatures of Differentially Expressed Genes for Small Molecules

Set type: small molecule perturbation
Association: gene-small molecule associations by differential expression of gene following small molecule perturbation
Measurement: gene expression by microarray

Increased expression (100):
H4C4, IQSEC2, TRIM2, MAL, ICAM1, IL36RN, TBC1D17, CCKAR, MAFF, DZANK1, RFXAP, MYL4, OGA, GRTP1, XAF1, LILRB2, VN1R1, BCL2, CARD14, CEP290, PTPN2, HNF1A, USP5, C8A, S100A8,
MYLK, SCN10A, PEX5, CLBA1, GPC1, CNMD, ARL4C, IFNA16, DUSP4, MGAT3, PHLDA1, CGA, H2AC15, RUNX1, CDK16, AKR1C3, BIRC7, GRIP2, NEK9, NOD1, SPAG8, MED25, BHLHE41, SNX13, ENPEP,
TLE1, GPR68, SNTA1, RASGRP2, POM121L2, LSM14B, UROD, SLC2A5, ELOVL5, AKR1C2, ARMCX4, AMH, KDM4C, POLL, EN2, ITGB6, SEMA3B, INSIG1, ZNF136, NDUFB7, FCGR2B, NUMA1, ETV6, LPIN1, CYP24A1,
ZNF37BP, PLA2G3, DUSP13B, SYBU, RPL7, IFT122, CNTN5, PTPN11, CCDC93, MAPK10, AK2, MYRIP, TNFRSF13B, NIPAL3, H3C2, CCL27, GABBR2, FGL1, PIP, LYL1, VSNL1, PLA2G4C, SLC18A1, GNRHR, FBXO22

Decreased expression (99):
ACTR8, ARB2A, ARHGAP45, ASPHD1, ASTN2, ATAD3A, AXIN1, BBS10, BRINP3, CAMKMT, CCDC25, CCDC88C, CCZ1B, CD302, CDK3, CDON, CEP131, CLDN15, CRYBG3, CTAGE9, CTDP1, DAPP1, DBR1, DTWD1, ECHDC2,
EHHADH, EVPL, EYA2, FAM131A, FANCE, FPGT, FRAT1, FSD1, GLB1L2, GPX2, GTF3C5, GTPBP3, HAUS6, HLA-J, HSPA2, IRF2BP1, JADE1, KCNK15, KCNMB3, KLHL25, LDAF1, LHX6, LRFN3, LRP3, MCOLN1,
METTL2B, MFSD11, MINDY1, MTERF1, MTHFSD, MTNAP1, NBEAL2, NDUFAF7, NLRX1, NUS1P3, OPN3, OR7E156P, PDK1, PHF21A, PIK3R2, PIP5K1A, PIP5K1C, PLD3, PNPLA6, PUS7L, PYCR3, RAB11FIP5, RAPGEFL1, RBL1, RNF2,
RP2, SCAI, SLC31A2, SLC35F5, SPAG7, SUV39H2, TAF13, TBC1D31, TMEM254, TRIP10, TRPM4, USP27X, VPS54, VWA1, WDR62, ZFTA, ZNF134, ZNF219, ZNF282, ZNF468, ZNF480, ZNF675, ZNF778, ZSCAN31
